Organism: Homo sapiens
Source: Enrichr library LINCS L1000 Chem Pert
Set type: genes differentially expressed after treatment with a drug or compound
Resource: https://clue.io/

Up-regulated or higher (176):
EVI5, NPRL3, FKBP1A, NPY, CCND2, RFPL2, FAM53C, NMT1, CCL25, SOX11, CAPN10, ADRA2A, SRPK3, DICER1, PPP4C, AKAP8L, CYP51A1, ESYT1, COPZ2, AGRN, NREP, PRCP, SLC30A10, TBC1D1, ATF2,
GLP2R, CDK4, SUB1, PHGDH, TRAP1, PKLR, CHML, CASP6, PDE4DIP, DSG2, CLIP1, CD44, KIF18B, AGL, SPPL2B, PLXNA1, DMWD, ITCH, RAD50, CD40, CPD, AMPD1, CDC14B, CBLL1, ATP2B2,
CEP76, PLXDC1, CORO1A, PLP1, C1orf35, ZW10, ARHGEF3, GRIK1, LDHC, DERA, TRIM13, FAM234B, APBA1, WSB2, EDEM3, ADAMTS7, AK2, GTF2E2, ARL4D, PTPN1, C11orf71, SLC29A1, SPINK2, HOMER2, POLR3F,
NPM1, CADM4, HLF, SIKE1, JPT2, CEP170, CCT8, CCR9, BECN1, SLC38A6, HEMK1, ADRA2B, PODXL, ATP5MJ, AASS, PLCE1, EIF5B, KCNMA1, CACNA1I, EPHA3, CCDC59, RFX1, APEH, ZNF329, GRWD1,
RREB1, APOE, FGA, HUS1, TMED10, ENPP1, ITGB3, RIMS2, HNF4G, RTN3, SLC14A2, RPA1, ANKFY1, OTOF, CDH3, BMP10, AP2S1, BMP8A, PTK2B, C5, WNT7A, AURKA, ARHGAP33, BSPRY, NPR3,
CALU, CALM3, FAM131B, CLEC16A, PRAF2, AP1S1, NPR2, DECR2, HBB, GYS1, SLC38A7, ISOC1, REEP4, HSPG2, ARIH1, ARID1A, SRGN, NOP14-AS1, EPOR, CEP104, FN1, PPAT, CCDC92, SOD2, NPHP4,
ENTREP3, FOXC2, POLG2, NPEPL1, SUV39H1, TLCD3A, HSP90B1, UBE2C, CLN5, EN1, ERG, PPP6R1, LOX, ITM2B, MPC2, PLSCR2, ATXN1, ATP6V0A2, CLOCK, ARHGAP35, ANKRA2, CRKL, ZNF586, POP5, SOS2,
SLC22A1

Down-regulated or lower (50):
- ABHD2 (abhydrolase domain containing 2, acylglycerol lipase)
- ABHD5 (abhydrolase domain containing 5, lysophosphatidic acid acyltransferase)
- ACOT7 (acyl-CoA thioesterase 7)
- AGGF1 (angiogenic factor with G-patch and FHA domains 1)
- AJAP1 (adherens junctions associated protein 1)
- AP3S2 (adaptor related protein complex 3 subunit sigma 2)
- ARHGAP22 (Rho GTPase activating protein 22)
- ASMT (acetylserotonin O-methyltransferase)
- ATXN10 (ataxin 10)
- B4GALT1 (beta-1,4-galactosyltransferase 1)
- BHMT2 (betaine--homocysteine S-methyltransferase 2)
- BRD4 (bromodomain containing 4)
- CACNB1 (calcium voltage-gated channel auxiliary subunit beta 1)
- CAD (carbamoyl-phosphate synthetase 2, aspartate transcarbamylase, and dihydroorotase)
- CHST3 (carbohydrate sulfotransferase 3)
- CLEC5A (C-type lectin domain containing 5A)
- COPB2 (coat protein complex I subunit beta 2)
- CSGALNACT2 (chondroitin sulfate N-acetylgalactosaminyltransferase 2)
- CWH43 (cell wall biogenesis 43 C-terminal homolog)
- DEGS1 (delta 4-desaturase, sphingolipid 1)
- DHRS2 (dehydrogenase/reductase 2)
- DNAJC4 (DnaJ heat shock protein family (Hsp40) member C4)
- EFCAB14 (EF-hand calcium binding domain 14)
- ERAP1 (endoplasmic reticulum aminopeptidase 1)
- EYA2 (EYA transcriptional coactivator and phosphatase 2)
- FBLN1 (fibulin 1)
- FMO2 (flavin containing dimethylaniline monoxygenase 2)
- GPAA1 (glycosylphosphatidylinositol anchor attachment 1)
- HNRNPL (heterogeneous nuclear ribonucleoprotein L)
- IQSEC3 (IQ motif and Sec7 domain ArfGEF 3)
- JMJD6 (jumonji domain containing 6, arginine demethylase and lysine hydroxylase)
- KIF22 (kinesin family member 22)
- LINC00472 (long independently transcribed non-coding RNA 472)
- LRRC41 (leucine rich repeat containing 41)
- MAPKAPK2 (MAPK activated protein kinase 2)
- MTCL1 (microtubule crosslinking factor 1)
- MYO1F (myosin IF)
- NET1 (neuroepithelial cell transforming 1)
- NIPSNAP1 (nipsnap homolog 1)
- NRG1 (neuregulin 1)
- PIK3R4 (phosphoinositide-3-kinase regulatory subunit 4)
- PPP1R17 (protein phosphatase 1 regulatory subunit 17)
- PTK2 (protein tyrosine kinase 2)
- RECK (reversion inducing cysteine rich protein with kazal motifs)
- SEC63 (SEC63 protein translocation regulator)
- SGF29 (SAGA complex associated factor 29)
- SMNDC1 (survival motor neuron domain containing 1)
- STAT5B (signal transducer and activator of transcription 5B)
- TM4SF1 (transmembrane 4 L six family member 1)
- ZNF451 (zinc finger protein 451)

Gene set: CPC006 WSUDLCL2 6H-BRD-K92317137-10.0
